Terguride
Homo sapiens, Enrichr library LINCS L1000 Chem Pert Consensus Sigs

Set type: genes differentially expressed after treatment with a drug or compound
Resource: https://maayanlab.cloud/sigcom-lincs/#/Download

Up-regulated or higher (249):
LY6D, LTBP1, QPCT, S100A10, PLAAT1, DERA, MNS1, KHDRBS3, HEY2, MGP, ZDHHC11, ABRAXAS2, NSG1, PDGFRA, HOXB2, BIK, YTHDF3, CDC20, TMEM100, DEGS1, POU2AF1, VAMP8, OLFM4, CTSA, GSPT2,
KLK13, TMPRSS11E, COG2, PIR, S100A9, UBE2C, CKB, IGFBP5, CCDC6, ACTR1A, ARL6IP1, KRT13, JAG1, ATP8A1, RHCG, KRT1, ARL5A, KRT15, UTP3, CDA, TOX, NGRN, TM9SF3, AOC1, PSMF1,
PAQR3, DHRS9, NRTN, PHYH, CRNN, NPTX1, ANXA1, MLXIP, CNR1, PCDH9, PPP1R2, PMEL, PARP2, CDCA8, MYL9, PI3, S100A6, TACSTD2, MFHAS1, OGFRL1, CCNB2, SHOC2, C7, KLK2, SORD,
SERPINB1, RAB11A, ING2, UBL3, UPK1B, IARS2, POLE2, TBC1D4, E2F2, USP6NL, DEPDC1, SFRP1, TSPAN8, SLC4A4, MYBL1, TTC13, CHL1, SLC27A3, CDKN2AIP, SLC25A15, TACC2, DDX21, ODC1, SERPINB4, LGR5,
ID1, EIF5B, S100A8, EMP2, MRPS16, SHROOM2, SERPINB3, LUM, TUBB6, SOSTDC1, SST, PCOLCE2, NMU, KIN, FOXG1, TNFRSF21, GPM6A, CCNA2, NXN, S100A12, YWHAB, SNX11, ANK2, PAEP, GNG12,
ELANE, PCGF2, TIMP4, FBXO11, TMSB15A, DEFB1, TYR, KLK10, PTCH1, ARL4A, STUB1, VPS28, GRIA2, SCEL, TUBB4B, RASA4, GRAMD1C, UCHL1, RWDD3, LCK, TUBB3, HNRNPH3, SUV39H1, TRIB2, LRIG1,
CXCL1, TMEM255A, PUF60, KLK11, MPPED2, BMX, SPRR1B, NDFIP1, CXCL9, DRC9, MAMLD1, NEK2, ABCC5, HOXB7, PARG, KLK8, TUBB2A, BMP2, SLC25A14, F5, FABP5, SHLD2, PLBD1, TRPS1, RRS1,
HDAC9, BUB3, RALGDS, ALDH2, BRINP3, ID4, PAM, NAV2, CHAC1, CBR3, CISD1, ATP6V1D, CRIP1, CSGALNACT1, NMT2, CRY1, ATP5PD, MARK1, LEF1, TM4SF4, VPREB3, FZD6, MATN2, SUCLG2, TCF21,
TM4SF1, CPM, PSCA, CSF2RB, AMD1, G0S2, NUDT4, DPYSL3, LY96, FJX1, PLCL2, GPATCH8, LY75, GPM6B, PTTG1, TXNDC9, ECHS1, SRPX, LSM6, NCAM1, BTBD3, CLGN, SOAT1, CNIH4, LCN2,
PTPRZ1, VAMP5, LRRC8B, ALOX5AP, RAB2A, NDUFB8, EFHC1, CLC, CXCL5, SORBS1, CXCL6, XK, ZBTB18, PDCD10, ARMC1, RBP1, SAMM50, TWF1, HMGN3, SCN3A, WFDC1, CRISP3, UCP2, AURKA

Down-regulated or lower (246):
ABCA2, ABHD4, ACAT2, ACOX2, ADAM10, ADCY1, ADGRE1, AHR, AK4, AKR1C1, AKR1C2, AKR1C3, ANPEP, ARF5, ARMCX3, ASNS, ASPA, ASPN, ATP8B4, ATRX, BAX, BCAP31, BSG, BSPRY, BST2,
C1QTNF3, C3, CA2, CARD10, CASP2, CCNB1IP1, CD36, CEMIP, CES1, CFB, CHPF, CHST15, CKM, COG7, COL10A1, COL5A1, COL5A2, COPA, COXFA4L2, CPB1, CSF1R, CTNNB1, CTSK, CX3CR1, DAPK1,
DDIT4, DHCR7, DHRS2, DIXDC1, DLD, DLK1, DMBT1, DRAM1, DSE, DSP, DUSP1, EIF2S3, EIF4G3, EIF5, EIF5A, EMX2, ENPP2, EPHB4, ETNPPL, FAP, FASN, FBN2, FLT3, FN1, FNDC3B,
FRY, FUT8, FXYD1, FXYD3, FZD2, G6PD, GALNT6, GANAB, GDF15, GIGYF2, GLUL, GPC3, GPX2, GSN, HCK, HELZ, HERC6, HILPDA, HK2, HLF, HMOX1, HSPA6, IER3, IFI27, IFI44,
IFI44L, IFI6, IFIT1, IFIT2, IFIT3, IFITM1, IFITM2, IFITM3, IFNGR1, IGFBP6, IGSF1, IL1A, IRF7, ISG15, ISLR, ITGA6, ITGB4, JUNB, KCNE4, KDELR1, KLF9, KMO, KRT14, KRT18, KRT19,
KRT7, KRT8, LAIR1, LDB2, LDOC1, LGALS3BP, LOXL2, LSP1, LY6E, MAP7, MB, MBOAT7, MED13, MKNK1, MMP19, MN1, MPHOSPH8, MX1, MX2, MYBPC1, MYL1, NBEAL2, NCF2, NEFM, NETO2,
NPIPB3, NREP, NRGN, NUAK1, NUTF2, OAS1, OAS2, OAS3, OASL, OGT, OLFML2A, OLFML2B, PDGFD, PDGFRL, PEG3, PGAM1, PGD, PIP, PKM, PLAT, PLCB1, PNMA2, PON3, POSTN, PRKACB,
PRNP, PRSS8, PTK2, RAB8A, RAC2, RETREG1, RNH1, RSAD2, RTN2, RYBP, SCD, SEC24D, SEMA3C, SERPINA1, SERPINF1, SERPINH1, SH3GLB2, SHMT2, SIK1, SLC16A1, SLC38A1, SLC3A2, SLC4A2, SLC6A8, SLC7A11,
SLIT3, SOX9, SPARC, SPRED2, SPTBN1, SRC, SSR3, STAT2, STC2, STK10, SYT1, TANC2, TCTA, TEX10, TFF1, TFF3, TGFBR2, THBS1, THBS2, TIMM9, TIMP3, TLK2, TLR2, TLR4, TMEM230,
TMEM259, TNFAIP6, TNNC1, TNNI2, TNNT1, TPBG, TPM4, TRIB3, TRIP6, TSC22D3, TSPAN1, TSPAN13, TTN, UBE3C, USP18, VDAC1, XAF1, ZNF331, ZNF652, ZNF91, ZYX
